A549 JNJ-26854165 1ΜM 24H
Homo sapiens, Enrichr library Sciplex Drug Perturbation Signatures 2025

Set type: genes differentially expressed after treatment with a drug or compound
Resource: https://jaspar.elixir.no/

Up-regulated or higher (497):
ABCC2, ABCD3, ABTB3, ACACA, ACTN4, ACTR2, ACVR1, ADAM9, ADI1, AFG2A, AGFG1, AGO4, AHNAK2, AKAP11, AKR1B1, AKR1B10, AKR1C1, AKR1C2, AKR1C3, ALDH1A1, ALKBH8, ANAPC11, ANKRD33B, ANKS1A, ANKS1B,
ANXA1, AP2A2, APPL2, ARHGAP11A, ARHGAP11B, ARHGAP12, ARHGAP18, ARHGAP35, ARHGAP42, ARHGEF11, ARL13B, ASH1L, ASPM, ATAD5, ATIC, ATP1B1, ATP1B3, ATP2C1, ATXN10, ATXN7L1, B4GALT5, BAHCC1, BANP, BASP1, BCL6,
BIRC5, BLMH, BLTP1, BLTP3B, BMP4, BMPR2, BORCS5, BPTF, BRAT1, BRCA2, BRD4, BTAF1, BTN3A3, BTRC, CALR, CAMTA2, CAPZA2, CASD1, CASP8, CAVIN1, CBX5, CCAR1, CCDC47, CCNB1, CCND3,
CD151, CD59, CDK5RAP2, CDKAL1, CELF1, CENPF, CEP135, CEP152, CEP83, CFAP44, CHCHD2, CHD3, CHORDC1, CKAP5, CLINT1, CLTA, CLTC, CNDP2, CNIH1, CNOT4, CORO1B, CPAP, CPLX2, CREBBP, CRTAP,
CST1, CST3, CSTF3, CUEDC1, CWC27, CXXC1, CYB5R3, DAZAP1, DBF4, DCAF1, DCAF10, DCBLD2, DCTPP1, DDX1, DDX17, DDX46, DGKG, DGUOK, DHCR7, DHX34, DIDO1, DIS3L, DLG1, DNAJA1, DNAJC2,
DNMT1, DPEP2, DPP3, DST, DYNC1H1, EGFR, EGLN1, EIF4G3, EIF5AL1, EMC10, ENO1, EP400, EPAS1, ERC1, ERGIC1, ESF1, EXT1, EYA4, FAM135A, FAM193A, FANCC, FANCI, FBXO17, FBXW7, FGD4,
FIZ1, FLNB, FMNL2, FOXJ3, FTH1, FTL, FTSJ3, FXR1, GADD45GIP1, GALNT1, GAN, GAPDH, GATAD2B, GCLM, GLS2, GNAI3, GNAS, GNB1, GPHRA, GRB2, GSTP1, HACD3, HADHA, HDAC4, HERC4,
HJURP, HMGB3, HMGCS1, HNRNPD, HSP90AA1, HSPB1, HSPBP1, HYCC2, IARS1, IBTK, IER3, IGF2BP1, IGF2R, IGSF1, IKBIP, INTS6, IQGAP1, IQGAP2, ISG20L2, ITGA5, ITGAV, ITGB5, ITM2B, JAK1, JPT1,
KDM4A, KDM4C, KHDC4, KIF3B, KIF5B, KPNA2, KPNA3, KPNB1, KRT18, KRT8, LAMB1, LARS1, LDHA, LDLR, LIMD1, LIN9, LMBR1, LMNA, LRPPRC, M6PR, MAF1, MAP1B, MAP2K2, MAP3K1, MAP3K8,
MAP7, MAPK8, MAPKAP1, MAST4, MAVS, MED27, METAP2, MGA, MKLN1, MKNK2, MORC4, MPDU1, MPZL1, MRPL30, MRPS7, MRPS9, MTDH, MTREX, MUSK, MYADM, MYCBP2, MYO10, MYO1B, MYO1E, MYO5A,
NAT8, NCAPD2, NCOA6, NDUFS5, NEDD9, NF1, NIPBL, NKTR, NLN, NOLC1, NPM1, NPTN, NRIP1, NSRP1, NT5C3A, NUCKS1, NUDT5, NUMB, ODF2, OPA3, OSBPL1A, PA2G4, PACS1, PACSIN2, PAFAH1B2,
PAK4, PALS1, PAQR5, PARD3, PAWR, PCDHB16, PCM1, PDE4B, PDE7A, PDIA6, PDLIM5, PDSS2, PERP, PFN1, PHACTR4, PHF14, PHF3, PHGDH, PIGN, PIGU, PIP4K2B, PKM, PLEKHA5, PLEKHA7, PPP1CA,
PPP1R9A, PPP2R5E, PPP3CA, PPP4R3B, PRKDC, PRPF3, PRR11, PRRC2B, PRXL2A, PTBP1, PTBP3, PTMS, PTPN21, PTPRM, PTRH2, QNG1, RAB10, RAB40C, RABL6, RAD17, RAD18, RAD23A, RANBP10, RARRES1, RB1CC1,
RBM15, RBM20, RBM3, RBM47, RCC1, RERG, RHBDD2, RHOT1, RNASEH2B, RNF145, RNF43, RNFT2, ROCK2, RPL18, RPL19, RPL38, RPLP1, RPN2, RPS14, RPS15, RPS16, RPS17, RPS2, RPS20, RPS27A,
RPS6KA3, RRP12, RSBN1L, RSPO3, RSRC1, RTN3, RUSF1, S100A10, S100A4, S100A6, SAMD4B, SBNO2, SCAF4, SCAMP3, SCD, SDC1, SEC61A1, SECISBP2, SEPTIN9, SERPINE1, SERTAD2, SH3GLB2, SIK3, SLC22A23, SLC25A1,
SLC25A23, SLC25A24, SLC25A3, SLC25A46, SLC2A6, SLC31A1, SLC35B4, SLC35F3, SLC6A4, SLC7A5, SLK, SMARCB1, SMARCC1, SMC4, SMG7, SMIM44, SNRNP200, SNRPB, SNRPD2, SNX13, SOAT2, SOCS6, SPG7, SPSB1, SREBF1,
SREBF2, SRSF3, SSR2, ST3GAL5, ST6GAL2, STK40, STRBP, STXBP4, SYNGR2, TACC1, TACC2, TAF3, TANC1, TASOR, TBC1D5, TBC1D8, TBCA, TBK1, TCERG1, TCF7L2, TEAD1, TGIF1, TGOLN2, THUMPD3, TIAL1,
TIMELESS, TIMM50, TIMM9, TK1, TKT, TLE5, TLK1, TM4SF1, TMCC1, TMEM135, TMEM184A, TMEM268, TMPO, TMSB10, TMX2, TNRC6A, TNRC6B, TOB1, TOMM40, TOP2A, TPI1, TPM4, TPR, TRAPPC12, TRAPPC9,
TRIM33, TRIM9, TRIP12, TSR1, TTC1, TTC3, TTLL7, TUBA1B, TUBB4B, TXNDC12, TXNDC15, TXNRD1, U2SURP, UBB, UBC, UBE2G2, UBE2N, UBL4A, UGDH, UGGT2, UNKL, UQCRH, USF3, USP25, UTP4,
VAC14, VASP, VCP, WAC, WBP11, WDFY3, XRCC5, YBX1, YIPF4, YTHDF2, YWHAB, YWHAE, ZBED4, ZFP36L1, ZMAT4, ZNF254, ZNF281, ZNF394, ZNF500, ZNF704, ZNHIT1, ZRANB3

Down-regulated or lower (499):
AARS1, ABCC3, ABHD2, ACBD6, ACYP2, ADGRE5, ADGRG6, AFAP1, AFF1, AFF4, AGAP1, AGO2, AGR2, AHI1, AKAP12, AKT3, ALDH3B1, ANKMY1, ANKRD11, ANKRD27, ANKRD44, ANTXR1, ANXA4, AREG, ARHGAP17,
ARHGAP26, ARHGEF28, ARIH1, ARL15, ARMC9, ASPH, ASXL1, ATE1, ATF6, ATM, ATP8B1, ATRX, ATXN1, ATXN3, B4GALT1, BABAM2, BAIAP2L1, BCAS3, BHLHE40, BICC1, BICD1, BIRC6, BMERB1, BMPR1B, BOD1L1,
BTBD9, C1RL, CA12, CABLES1, CACNA1D, CACNG8, CALM1, CALU, CAMK1D, CASK, CCDC57, CCDC91, CCNI, CCNY, CCT3, CD44, CDK6, CDS2, CDYL, CEMIP2, CEP112, CFH, CHD8, CHN1, CLASP1,
CLASP2, CLIP2, CLSTN1, CLU, CMSS1, CNTN1, CNTNAP3B, COL27A1, COL4A3, COP1, CORO1C, COX6A1, CP, CPEB4, CPPED1, CRTC3, CSDE1, CSGALNACT1, CSNK2A2, CSTPP1, CTBP2, CTDSPL, CTSB, CTSD, CXADR,
CYP4F3, DAPK1, DAZAP2, DDX6, DENND6A, DERA, DGKH, DHX15, DHX57, DIAPH2, DIP2B, DMXL2, DOCK1, DOCK10, DOCK4, DPY19L1, DUSP16, DUSP4, DYM, EAPP, EFNA5, EHBP1, EHMT1, EIF3M, ELMO1,
EML4, EPS8, ESYT2, ETHE1, EXOC4, FAF1, FAM107B, FAM114A1, FAM222B, FAT1, FBXL2, FBXL20, FBXO42, FBXW4, FBXW8, FCGBP, FCHSD2, FER, FGD6, FGF13, FGFR1, FGG, FHIT, FLNA, FLVCR1,
FN1, FOCAD, FRMD5, FSTL3, GABRB3, GALK2, GALM, GALNT15, GAREM1, GBE1, GCNT2, GGA2, GLG1, GMDS, GOLGB1, GOLM2, GOLPH3L, GPC6, GPCPD1, GPX2, GRAMD1A, GTF2IRD1, H3-3B, HDHD3, HEATR5B,
HERC2, HGSNAT, HIP1, HKDC1, HM13, HSP90B1, HSPA9, ICE2, IFT88, IGBP1, IGF1R, IGF2BP3, IGSF11, ILRUN, IMMP2L, IQSEC2, ITFG1, ITGB1, ITGB4, KANSL1, KAT6B, KATNIP, KDELR2, KDM1A, KIAA1958,
KIFC3, KLF12, KMT2C, KPNA6, KYNU, LCLAT1, LDLRAD4, LGALS12, LGALS3BP, LGR4, LIMCH1, LLGL2, LPGAT1, LRCH3, LRMDA, LRP10, LRRFIP2, LSM14A, LUC7L, LUC7L3, MAGED1, MAGI2, MAP3K2, MAP3K20, MAP3K21,
MAP3K9, MAP4, MAP4K3, MAPK6, MCM8, MCPH1, MCTP1, MCU, MDM2, MDM4, MED13, MED14, MED29, MEF2A, MEGF8, METTL8, MISP, MLLT10, MLLT3, MLPH, MMS19, MPZ, MRTFA, MSH3, MTUS1,
MUC5AC, MUC5B, MVP, MYH9, MZF1, NBAS, NBDY, NBEA, NBEAL1, NCOA3, NCOR1, NDUFAF6, NEB, NEDD4, NFAT5, NFE2L2, NINL, NPLOC4, NRDC, NRG1, NSD2, NT5C2, NTN4, NUMA1, NUP155,
NUP160, NUP98, NVL, OLA1, ORC3, OSMR, P4HB, PAIP2, PALLD, PAPPA, PAPSS2, PARD3B, PATJ, PCBP2, PCCA, PCDH9, PCNX2, PCSK5, PCYOX1, PDE10A, PDE1C, PDE4D, PDE8A, PDE8B, PDGFD,
PDIA4, PDS5A, PDXK, PELP1, PHC3, PHF20, PIAS1, PIK3CB, PITPNC1, PKD1, PLA2G4A, PLCB1, PLEKHB2, PMEPA1, PPIB, PPP1R12A, PPP6C, PPP6R3, PRC1, PRDX1, PRKCA, PRKCE, PRKCSH, PTK2, PTPN12,
PTPN4, PTPRA, PTPRG, PTPRK, PUM1, PUM2, QTMAN, R3HDM2, RAB1A, RAB2B, RAB7A, RABGAP1, RABGAP1L, RAP1B, RAP1GAP2, RARB, RARS1, RASSF3, RBFOX3, RBM39, RBPMS, RC3H1, RDH11, RERE, RETREG3,
RFWD3, RFX2, RHPN2, RMND5A, RNASE3, RNF115, RNF34, RNF4, RORA, RPL11, RPL15, RPL28, RPL37, RPS11, RPS18, RPS19, RPS21, RRBP1, RTN4, SAMD4A, SCN9A, SEC23B, SEC24D, SEC62, SEL1L,
SEL1L3, SEMA3C, SEPTIN6, SEPTIN7, SETDB1, SF3B1, SFTPA2, SH3RF1, SHTN1, SIPA1L3, SLA2, SLC1A5, SLC20A2, SLC22A3, SLC23A1, SLC25A21, SLC2A3, SLC39A11, SLC7A11, SLTM, SMAD5, SMC3, SMURF1, SND1, SNW1,
SNX14, SPAG9, SPECC1, SPIRE1, SPPL3, SQSTM1, SRFBP1, SRGAP1, SRPK2, SRSF4, SRSF7, SSR1, STAT3, STK38, STOM, STRN, STYXL1, SUPT16H, SYNRG, SYT1, TAF2, TAOK3, TBX18, TCP11L1, TESC,
TFG, TFPI, TFRC, TGFB2, TGFBR2, THRAP3, THRB, THSD7A, TJP1, TMEM184B, TMEM192, TMEM245, TMEM248, TNFRSF10B, TNS3, TOM1L1, TOP1, TP53, TPD52, TPT1, TRAM1, TRIM26, TRIM37, TRIO, TRPM7,
TSC2, TSC22D1, TSG101, TTC27, TTC28, TTI1, TTLL10, TUBD1, UBA2, UBE2D2, UBE2E2, UBE2I, UBE3C, UBN2, UBP1, UBTF, UBXN2A, UHRF2, UNK, URI1, USP22, USP33, USP36, UTRN, VMP1,
VPS53, VTI1A, WDPCP, WDR26, WWOX, WWTR1, XIAP, XRN1, YJU2B, YTHDF3, YWHAG, YWHAQ, ZBTB20, ZBTB7A, ZC3HAV1, ZFAND6, ZNF207, ZNF33B, ZNF609, ZNF644, ZNF875, ZNRF1, ZSWIM5, ZSWIM6
